Silenced gene: ZNF407
Species: Homo sapiens
Database: CM4AI KOLF21J CRISPRi Gene Perturbation Atlas, Harmonizome

Up-regulated genes (329):
ABCC11, ABLIM2, ACCS, ADAM21, ADAMTS17, ADAMTSL5, ADRA2A, ADRM1, AGA, ANG, ANXA2R, AP3M2, AP4B1, APOBEC3B, APOM, ARAP2, ARHGEF6, ARSD, ASB18, ASB6, ATP10B, ATP11A, BAHCC1, BBS12, BCHE,
BHMT, BIN2, BIVM, BMP7, BORCS6, C19orf85, C1orf146, C1QTNF7, C3orf62, C6orf58, CAMK1G, CAPN3, CAPN9, CATSPERD, CBY3, CCDC121, CCDC144A, CD101, CD164L2, CD200R1, CDH9, CDX4, CFAP141, CFAP74, CHCT1,
CHRNA4, CHSY3, CLTRN, CLVS1, CNR1, CNTNAP3, CNTROB, COG1, COL28A1, COL4A3, COL7A1, COL8A1, CRELD1, CROCC2, CRTC1, CSGALNACT1, CUBN, CUEDC2, CYP26A1, CYTIP, DAPL1, DCAF13, DES, DISP3, DKKL1,
DND1, DYDC2, EBF3, EFCAB8, EFNA1, EGFLAM, EIF2S2, EIF3G, ELFN2, ERFL, ERGIC1, ERICH5, ESRP1, ESYT2, EVA1B, EYA2, FAT2, FBXL14, FCER1G, FITM2, FKBPL, FRAT1, FUT1, GALNT15, GARIN2,
GIPR, GJA4, GLIPR2, GMNN, GOLGA8H, GPATCH3, GPD1L, GPR158, GPRASP1, GRK4, H2AC16, H2AC21, H2AC4, HASPIN, HCFC2, HCRT, HDAC3, HES2, HFE, HSBP1, HSD11B1, HSD17B3, HTR1A, HTR1D, ID4,
IGFBP3, IGFL4, IL10RB, IL11RA, INMT, ITGB5, ITLN2, JPH2, KCNJ10, KCNJ2, KCNJ3, KCNK2, KCNK4, KCTD17, KCTD20, KIF1B, KIFAP3, KLK10, KRT222, LDHD, LDLRAD4, LETM2, LGALS14, LGALS7B, LIPG,
LOC124902436, LRPAP1, LRRC4, LRRD1, LRRTM2, LSM2, LYG1, LYPD1, LYSMD4, MAP1LC3C, MEDAG, MEIOB, MGAT1, MIDEAS, MKX, MMP26, MRPL1, MST1, MTURN, MVP, MXD3, MXRA5, MXRA8, MYL10, MYOF,
NAA80, NAALADL1, NCF1, NDNF, NETO2, NKPD1, NLRC4, NLRP3, NPHS1, NPW, NR1D1, NRIP3, NUDT16, NUMB, OCM, OGDHL, OSBPL7, OSGIN1, OTOF, PAGE2B, PANK4, PAPLN, PATL2, PAX7, PBLD,
PCDHB9, PCGF6, PEBP4, PGAM2, PHF12, PIERCE2, PIK3R6, PIN4, PIRT, PKD1, PLA2R1, PNLIPRP3, PNPLA1, POMC, POPDC1, PPM1M, PPP1R13L, PPP1R3D, PRDM1, PTGR1, PXK, PYGO1, PZP, RAC2, RAG2,
RAMP3, RASGEF1C, REN, RIN1, RNF113B, RPS15A, RWDD2B, SATL1, SAXO1, SBF2, SEMA4F, SERPINA5, SERPINB5, SESN2, SF3A1, SFRP1, SH3BP5, SH3RF2, SHBG, SIAE, SLC16A8, SLC2A10, SLC35B4, SLC60A1, SLC6A15,
SLC7A14, SLC8A3, SLC8B1, SLC9B1, SOX15, SPATA32, SPDYA, SPDYE1, SS18L2, ST3GAL5, STAC3, STRC, SVEP1, SYT3, TACSTD2, TAF6L, TANC1, TAP2, TBC1D3B, TBX6, TCAP, TF, TGM7, TIE1, TLR3,
TM6SF2, TMEM102, TMEM126A, TMEM196, TMEM200C, TMPRSS4, TNFRSF13C, TNFSF15, TNPO2, TP53INP1, TPMT, TRIM68, TRIM69, TRPC7, TSHZ1, TSLIG3C, TTPAL, TXLNB, UAP1L1, UBE2QL1, UCMA, UGP2, UPB1, UPK1A, UPK3BL2,
UQCC5, VDR, VENTX, VIPR1, VSTM4, VSTM5, WAS, WDR45, WDR55, WDR70, WIZ, WNT3A, XG, XKR3, ZFP37, ZNF17, ZNF22, ZNF225, ZNF343, ZNF471, ZNF491, ZNF497, ZNF517, ZNF524, ZNF554,
ZNF768, ZNF774, ZNF835, ZNG1C
